# Genes Changed In Pons Of ATXN3-KI HOM Mice GSE117605

Organism: Mus musculus
Source: Enrichr library HDSigDB Mouse 2021
Set type: gene signatures collected for Huntington's disease research
Resource: https://www.hdinhd.org/

Genes (1402):
Abcc2, Abcc9, Abhd14a, Abi3bp, Abra, Acadm, Acd, Acer2, Acot13, Acss3, Acta2, Actb, Acy3, Acyp2, Adamts12, Adamts3, Adamts6, Adgre5, Adgrf5, Adgrl3, Adgrl4, Adgrv1, Adipor2, Adnp, Aff2,
Agbl1, Agpat2, Ajap1, Akap10, Akap5, Akap9, Akna, Alas1, Alas2, Alg11, Alg3, Alkbh6, Alms1, Alox12b, Angpt1, Angptl3, Ankdd1b, Ankef1, Ankhd1, Ankib1, Ankrd1, Ankrd12, Ankrd13a, Ankrd17, Ankrd34b,
Ankrd34c, Ankub1, Ano3, Anxa11, Anxa3, Aoc3, Apbb2, Apc, Apex2, Apoc1, Appl2, Aprt, Aqp11, Arfgef3, Arg2, Arglu1, Arhgap21, Arhgap25, Arhgap6, Arhgef33, Arhgef39, Arid1a, Arid2, Arid5b, Arl10,
Arl8b, Arpp21, Asap2, Ascc3, Ash1l, Aspdh, Aste1, Asxl3, Atad2, Atad2b, Atat1, Atf2, Atg10, Atg12, Atn1, Atp10d, Atp11c, Atp13a5, Atp8a2, Atr, Atrx, Atxn2, Axin2, B9d2, Bambi,
Barhl2, Basp1, Baz1a, Baz2b, Bcl2l14, Bcl2l15, Bcl2l2, Bcl6b, Bdp1, Bex1, Bhlha15, Bicra, Blm, Bloc1s1, Bloc1s4, Bmi1, Bmp2k, Bmp7, Bmpr2, Bmyc, Bnc2, Bola3, Bptf, Brca2, Bri3,
Brwd3, Bsn, Btbd1, Btbd16, Btbd7, C2cd4d, C5ar1, C8g, Caap1, Cacna1f, Cacng3, Cadm4, Calb1, Calca, Cald1, Calm1, Camk2a, Camk2n2, Camk4, Camta1, Caps2, Capzb, Card11, Card19, Carhsp1,
Carmil1, Cartpt, Caskin2, Cass4, Cat, Catsperz, Cbfa2t3, Cbl, Cbll1, Cbln3, Cbr1, Ccdc141, Ccdc15, Ccdc169, Ccdc171, Ccdc18, Ccdc182, Ccdc183, Ccdc28b, Ccdc59, Ccdc60, Ccdc66, Ccdc74a, Ccer2, Cck,
Ccl11, Ccn3, Ccnd3, Ccnk, Ccser1, Cd180, Cd248, Cd28, Cd300lf, Cd33, Cd68, Cd79a, Cd82, Cd93, Cdca4, Cdh12, Cdh15, Cdh3, Cdk12, Cdk2ap2, Cdk6, Cdkal1, Cdkl5, Cdkn1b, Cdr1,
Ceacam2, Cebpd, Cecr2, Cenpf, Cenpu, Cenpv, Cenpx, Cep112, Cep162, Cep290, Cep295, Cep295nl, Cep350, Cep72, Cep76, Cep85l, Cetn2, Cfap126, Cfap300, Cfap46, Cfap47, Cfap69, Cfb, Cfp, Cftr,
Chchd10, Chd7, Chdh, Cherp, Chga, Chic1, Chn2, Chordc1, Cibar2, Cilp, Cisd3, Ckap2l, Clcf1, Cldn4, Clec1a, Clock, Cltc, Cmtm5, Cmya5, Cnksr2, Cnot3, Cnot4, Cnpy1, Cntln, Cntn5,
Cntn6, Cntnap2, Col8a2, Comtd1, Cops9, Corin, Coro1b, Coro2b, Coro6, Cox4i2, Cox6a1, Cox6c, Cox7c, Cox8a, Cpa6, Cpeb2, Cpeb4, Cpn2, Cpox, Cr2, Cramp1, Crat, Creb3l1, Creb5, Crebbp,
Creg1, Crip3, Cript, Crtam, Cryaa, Cryab, Csmd1, Csmd2, Csmd3, Csnk2a2ip, Csnk2b, Cst3, Ctnna3, Ctxn3, Cxcr2, Cyb5d1, Cyb5r2, Cyp24a1, Cystm1, Cyth1, Cyth4, Cyyr1, Dalrd3, Dap, Dapk3,
Dbt, Dcakd, Dcc, Dcdc2b, Dcdc2c, Dclre1c, Dcst1, Dctd, Dctpp1, Dcxr, Ddi1, Ddt, Def6, Degs2, Dennd1b, Dennd4c, Depdc1b, Desi1, Dexi, Dgka, Dgkh, Dhdh, Dhrs3, Dhtkd1, Dhx57,
Diaph3, Disp1, Dld, Dll1, Dll4, Dlx3, Dlx6, Dmd, Dmrta1, Dmrtb1, Dmxl2, Dnah11, Dnajc24, Dnajc4, Dnttip2, Dok1, Dpagt1, Dpf1, Dpm3, Dpt, Dpysl2, Dr1, Drc4, Dst, Dtnb,
Duoxa1, Dusp3, Dusp4, Dvl3, Dynll1, Dynll2, Dynlrb1, Dzip1, E2f2, Ebf1, Ebna1bp2, Eda2r, Efcab5, Efcab9, Efna1, Efna2, Egr1, Ehf, Eif3k, Eif4a2, Eif4ebp1, Eif5b, Elavl4, Elf2, Elk4,
Elob, Elof1, Elp3, Emcn, Eml5, Emx1, Enc1, Eng, Entr1, Eola1, Ep300, Ep400, Epas1, Epb41l4b, Epb41l5, Epha6, Ephx3, Ephx4, Epsti1, Epx, Erbin, Erc1, Erc2, Ercc1, Esrp1,
Esyt2, Ethe1, Etv5, Eva1b, Evi2, Exoc4, Exoc6, Exph5, Ezhip, F2rl2, F8, Fa2h, Fam120c, Fam124a, Fam135a, Fam135b, Fam178b, Fam186a, Fam193a, Fam221b, Fam227b, Fam228b, Fam50a, Fam72a, Fam89b,
Fancm, Far2, Fas, Fat2, Fat3, Fat4, Fau, Fbrsl1, Fbxl16, Fbxl22, Fbxo25, Fbxo4, Fcer1g, Fcf1, Fcrl6, Fdx2, Fer, Fgd4, Fgf10, Fgfr4, Fhl2, Fhl3, Fibin, Fign, Filip1l,
Fkbp9, Fli1, Flt1, Fmn1, Fn1, Fndc1, Foxc1, Foxd1, Foxf1, Foxf2, Foxj3, Foxn3, Foxo4, Foxq1, Fpr1, Frat1, Fstl4, Fth1, Fut9, Fxyd2, Fxyd5, Fyb2, Fzd3, G6pc3, Gab3,
Gabbr2, Gabra6, Gabrb1, Gabrd, Gabrg3, Gabrr2, Gadd45gip1, Gal, Galnt10, Gamt, Gas2l3, Gatad2b, Gcm1, Gcnt7, Gde1, Gdf10, Gfy, Gigyf2, Gimap6, Gimap8, Gin1, Gins2, Glcci1, Gli3, Glis1,
Glis3, Glod4, Gnai1, Gnai2, Gnas, Gnat1, Gnaz, Gng13, Gng3, Gng5, Golgb1, Golm2, Gp1bb, Gpc6, Gpd1, Gper1, Gpr139, Gpr151, Gpr152, Gpr162, Gpr171, Gpr183, Gpr4, Gpr63, Gpr75,
Gpr82, Gpr88, Gprin3, Gps2, Gpx3, Greb1, Grik2, Grin2a, Grin2b, Grina, Grk1, Grn, Grp, Grpr, Gsdma2, Gsta13, Gstp1, Gtpbp2, Gucy1a2, Gypa, H2ac19, H2ac20, H2bc14, H2bc21, Hacd1,
Has2, Hcfc1, Hcfc1r1, Hcn1, Hcn4, Hdac9, Hecw1, Helz, Herpud2, Hes3, Hgs, Hif1a, Higd1b, Hipk2, Hivep1, Hivep3, Hlx, Hmcn1, Hmgb1, Hmgcl, Hmgcs1, Hnf1b, Hnmt, Hnrnpc, Hoxb6,
Hoxb7, Hoxc4, Hpcal1, Hpgd, Hrct1, Hs6st3, Hsd11b2, Hsd17b2, Hsd3b9, Hspa1l, Hspa5, Hspb1, Hspb6, Hspb7, Htr2a, Htr2b, Htr5a, Hydin, Hykk, Ibsp, Icam2, Icam5, Id1, Idh3g, Idi2l,
Ido2, Idua, Ier5l, Ifitm10, Ifitm2, Ift20, Ift43, Ift70a2, Igf2bp3, Igfbp7, Igflr1, Igsf9b, Il16, Il17rb, Il18, Il18bp, Il2, Il20rb, Il2rg, Il33, Il36g, Inka1, Inka2, Ino80d, Iqcj,
Iqck, Iqsec1, Irf6, Irs1, Iscu, Itga1, Itga10, Itgbl1, Itpa, Itpr1, Itpr2, Jam3, Jmjd1c, Kalrn, Kansl1l, Kcna2, Kcnb2, Kcng1, Kcng3, Kcnh5, Kcnh7, Kcnip3, Kcnj16, Kcnj3, Kif24,
Klf12, Klf2, Klf3, Klf5, Klf6, Klhl10, Klk6, Kmt2a, Kmt2c, Kmt2e, Kmt5a, Knl1, Krt28, Krtcap2, Ktn1, Lama4, Lamp2, Laptm4a, Lbhd1, Lca5l, Lcor, Lcp2, Lctl, Lef1, Leng9,
Leo1, Lgals9, Lin28a, Lin54, Lingo2, Lix1l, Lmo2, Lnpep, Lpp, Lrba, Lrch3, Lrp1b, Lrrc17, Lrrc18, Lrrc19, Lrrc7, Lrrc75a, Lrriq1, Lrtm1, Lsm1, Lsm2, Lsm5, Lsm7, Lsm8, Ltbp2,
Lxn, Ly6g6e, Ly6g6f, Ly96, Lyrm1, Lysmd2, Lyst, Macf1, Mageb16, Magi2, Mal, Malsu1, Maml2, Maml3, Mamld1, Maob, Map1b, Map3k7cl, Map3k8, Mapk6, Marchf11, Mast4, Mbd5, Mc5r, Mcam,
Mcc, Mcidas, Mcmbp, Mdga2, Mecom, Med26, Med29, Med6, Megf11, Mest, Mettl21c, Mettl23, Mettl27, Mfap3, Mgl2, Mgmt, Mical2, Micall2, Mios, Misp3, Mki67, Mlip, Mmaa, Mmachc, Mmp13,
Mmrn2, Moap1, Morn2, Mpc2, Mpig6b, Mpp2, Mpp4, Mrpl30, Mrpl34, Mrpl54, Mrps15, Mrps2, Mrps24, Mrtfb, Msh5, mt-Co2, mt-Cytb, mt-Nd2, mt-Nd4l, mt-Nd5, mt-Nd6, Mtcl2, Mtfr2, Mtx1, Muc6,
Mucl3, Mybpc3, Myh11, Myh7, Myh9, Myl9, Mylk, Mylk4, Myo16, Naa38, Naalad2, Nab1, Nasp, Nav2, Nbea, Nbeal1, Ncam1, Ncf4, Ncoa1, Ncoa6, Ncor1, Ncor2, Nde1, Ndnf, Ndst2,
Ndst3, Ndst4, Ndufa12, Ndufab1, Ndufaf4, Ndufaf6, Ndufb8, Ndufc1, Ndufs7, Ndufs8, Ndufv3, Neb, Nedd9, Nefh, Nefm, Neto2, Neurod1, Neurod2, Nexn, Nf1, Nfat5, Nfatc3, Nfia, Nfix, Nfkbib,
Nfkbid, Nhlrc4, Nipbl, Nkain3, Nlgn1, Nmrk1, Nostrin, Notum, Npas2, Npas3, Npat, Npy, Nr0b2, Nr2f1, Nr4a1, Nr4a2, Nrg1, Nrg3, Nrk, Nrn1l, Nrxn1, Nrxn3, Nsg2, Nsmce4a, Nt5dc2,
Ntm, Ntsr1, Ntsr2, Nudt21, Nudt3, Nufip2, Nup214, Nup43, Nup93, Nup98, Nxpe2, Ocstamp, Olig2, Onecut1, Onecut2, Onecut3, Opn4, Oprm1, Optc, Orc6, Oscar, Osmr, Ostc, Otos, Otud7b,
Ovol1, Oxsr1, P2ry14, P4ha3, Pabpc1l, Pabpc5, Pacc1, Paip1, Paip2, Palld, Palmd, Pam, Pard3b, Parvg, Pax8, Pcbd2, Pcbp3, Pcdh11x, Pcdh18, Pcdh9, Pcdha6, Pcdhb16, Pcdhb17, Pcdhb22, Pcdhb7,
Pcdhga7, Pcdhgb1, Pcgf6, Pclaf, Pclo, Pcm1, Pcnt, Pcolce2, Pcp2, Pdap1, Pde3a, Pde5a, Pde6a, Pde6g, Pde6h, Pde8a, Pdgfa, Pds5a, Pdzd9, Peak1, Penk, Pf4, Pglyrp1, Phf14, Phf21b,
Phf6, Phykpl, Pibf1, Pik3c2a, Pik3r5, Pip4k2c, Pla2g4a, Pla2g5, Pla2r1, Plcb4, Plec, Plekha5, Plekhn1, Plp1, Plpp3, Pmp22, Pms1, Pnpla2, Podxl, Pogz, Polq, Polr2a, Polr2c, Polr2d, Polr2i,
Pom121, Pou3f2, Pou5f1, Pou6f2, Pp2d1, Ppargc1a, Ppargc1b, Ppbp, Ppdpf, Ppfia2, Ppie, Ppp1r17, Ppp1r1a, Ppp1r3b, Ppp1r3e, Ppp3r1, Ppp3r2, Pradc1, Prdm5, Prdm8, Prdm9, Prelid1, Prickle4, Prkag3, Prkar1a,
Prkdc, Prob1, Procr, Prom1, Proser1, Prpf40a, Prr15l, Prr36, Prrc2c, Prxl2a, Psmg4, Ptchd1, Ptchd4, Ptgds, Ptger1, Ptgfrn, Ptk2b, Ptn, Ptpn22, Ptprb, Ptprd, Ptprm, Ptprq, Ptrhd1, Pwp2,
Pwwp2a, Pyy, Qrich1, Qser1, R3hdm1, R3hdm2, Rab4a, Rab5if, Rab7b, Rabgef1, Rad50, Rad52, Rad54l, Rad9b, Radil, Ralgapa1, Ramp2, Ranbp17, Ranbp9, Raph1, Rapsn, Rara, Rasgef1b, Rbis, Rbm33,
Rbm38, Rbm4, Rbpms2, Rdh5, Rdm1, Reep6, Rel, Rere, Resf1, Ret, Rev1, Rev3l, Rfc5, Rfx7, Rgs1, Rgs19, Rgs5, Rhpn2, Ric8b, Rif1, Rims2, Rin2, Ring1, Rnf111, Rnf180,
Rnf43, Rorb, Rp9, Rpa1, Rpl10a, Rpl14, Rpl18a, Rpl19, Rpl21, Rpl22l1, Rpl27, Rpl28, Rpl30, Rpl35a, Rpl37rt, Rpl4, Rpp40, Rprd2, Rps19bp1, Rps20, Rps27l, Rpusd1, Rras, Rrbp1, Rreb1,
Rtca, Rtl1, Rtl8a, Rtn4r, Rtp3, Runx1t1, Runx2, Ryr1, S100a11, S100a8, Sack1d, Sag, Sap130, Sap25, Sap30l, Satb2, Scand1, Scaper, Scg5, Scmh1, Scml2, Scn2a, Scn2b, Scn8a, Scx,
Sdhaf4, Sebox, Sec11c, Sec24a, Sec24b, Selenof, Selenom, Selp, Selplg, Sema6a, Septin1, Septin2, Serpina10, Serpina7, Setd2, Setdb2, Sfr1, Sfrp5, Sft2d2, Sgcd, Sh2b3, Sh2d3c, Sh3bgrl3, Sh3pxd2b, Sh3rf3,
Shank1, Shank2, Shc3, Shisa7, Shprh, Shroom4, Simc1, Sipa1l3, Ska3, Skor2, Slain1, Slamf7, Slc13a1, Slc13a5, Slc17a7, Slc19a3, Slc22a8, Slc26a1, Slc26a3, Slc27a6, Slc29a3, Slc35f4, Slc38a12, Slc38a6, Slc45a3,
Slc5a12, Slc8a1, Slitrk3, Slurp1, Slx4, Smad4, Smap1, Smarca1, Smc3, Smoc1, Smpx, Smtn, Snai2, Snap91, Snapc3, Sned1, Snrpe, Sntg1, Snx11, Socs7, Sorbs2, Sox12, Sox18, Sox7, Sp100,
Sp2, Spaca6, Spag17, Spata31f3, Spata7, Spata9, Spint2, Spryd3, Spta1, Srcap, Srgap1, Srgn, Srm, Srpx, Srrm2, Srsf12, Srsf5, Srsf7, Ss18l2, Ssc5d, Sstr1, Sstr4, St6galnac2, Stac3, Stap2,
Stard6, Stbd1, Stk10, Stk3, Stk32a, Stmn1, Strn3, Stx19, Svep1, Swt1, Sycp2, Syn1, Syn3, Syne1, Syne2, Syp, Syt10, Tacr1, Taf9, Tagln2, Tanc2, Taok1, Tas1r3, Tasl, Tbc1d19,
Tbc1d8, Tbca, Tbck, Tbxa2r, Tcea3, Tceal1, Tcf7, Tcp11l1, Tctn1, Tek, Tenm4, Tent2, Tent5c, Tet1, Tet2, Tex15, Tex47, Tfap2a, Tfg, Tg, Tgfa, Themis, Timm8b, Tirap, Tjp3,
Tlcd2, Tlcd3a, Tm2d1, Tm4sf20, Tma7, Tmc6, Tmcc3, Tmem108, Tmem150a, Tmem150b, Tmem160, Tmem167b, Tmem258, Tmem35b, Tmem45a, Tmem60, Tmem74, Tmem86b, Tmod1, Tmprss11d, Tmprss15, Tmprss4, Tmprss5, Tmsb10, Tnfrsf13c,
Tnfrsf25, Tnfsf13b, Tnfsf18, Tns2, Tns3, Tomm6, Tph2, Tpm2, Tpp2, Tram2, Trappc3, Trex1, Trim40, Trim59, Triobp, Trmt112, Trmt1l, Trnp1, Trpc5, Trpc6, Trpm1, Trpm6, Trpv3, Trpv4, Tspan15,
Tspan18, Tspear, Tsr3, Ttc9b, Ttll1, Ttn, Tubgcp2, Txlng, Tymp, Tyms, Tyr, Tzmp1, U2af2, Uba52, Ubald1, Ubc, Ube2e1, Ube2i, Ubn2, Uimc1, Unc13d, Unc79, Unc80, Upf2, Upf3b,
Uqcr10, Uqcrb, Usf3, Ush2a, Usp2, Usp50, Uxs1, Vash1, Vat1, Vax2, Vcan, Vegfb, Vezf1, Vgf, Vip, Vkorc1, Vps13b, Vps13c, Vps25, Vps37a, Vsig8, Vstm4, Wasl, Wbp1, Wdcp,
Wdr31, Wdr44, Wdr89, Wfikkn1, Whamm, Wipf3, Wnk1, Wnt3a, Wwtr1, Xkr4, Xkr6, Xkrx, Xpa, Xpr1, Ybx3, Yif1b, Ykt6, Ylpm1, Ypel3, Zbed6, Zbtb20, Zbtb6, Zbtb8b, Zc3h14, Zc3h6,
Zcrb1, Zdbf2, Zdhhc21, Zdhhc22, Zeb1, Zfhx3, Zfhx4, Zfp14, Zfp2, Zfp36l2, Zfp37, Zfp957, Zfr, Zfyve1, Zgpat, Zgrf1, Zic5, Zkscan1, Zmat1, Zmat2, Zmiz1, Zmym2, Znrf3, Zscan10, Zscan2,
Zwint, Zxdc

Study: GSE117605
